Organism: Homo sapiens
Source: Enrichr library Disease Perturbations from GEO
Set type: genes differentially expressed in disease samples or models against controls
Resource: http://www.ncbi.nlm.nih.gov/geo/

Up-regulated or higher (427):
ACO2, ACSL1, ADAM8, ADCY7, ADGRE5, AIF1, ALAS2, ALDOA, ALOX5, AMPD2, ANXA1, ANXA11, ANXA2, AP2B1, AP3S1, ARF1, ARF3, ARF4, ARHGAP1, ARHGAP45, ARHGDIB, ARPC1A, ARPC1B, ARPC2, ATF4,
ATP1B3, ATP5F1A, ATP5F1C, ATP5F1D, ATP5MC3, ATP6AP1, ATP6V0C, ATP6V1B2, ATXN2L, B2M, BAG1, BCL2A1, BECN1, BLVRA, BLVRB, BTG1, BTN3A2, C5AR1, CALM2, CALR, CAMP, CAP1, CAPG, CAPN2, CAPZA1,
CASP4, CCL4, CCL5, CD14, CD151, CD2, CD3D, CD47, CD53, CD63, CD81, CDC25B, CDKN1C, CDKN2D, CEBPD, CFD, CFP, CHKB, CIB1, CLC, CLEC2B, CLIC1, CLPP, CLTA, CLU,
CNN2, COX4I1, COX5A, COX5B, COX6A1, COX6B1, COX6C, COX7A2, COX8A, COXFA4, CPNE1, CSK, CST3, CSTB, CTBP1, CTDSP2, CTSA, CTSD, CTSL, CX3CR1, CXCL8, CXCR4, CYB5R3, CYP1B1, DAZAP2,
DCTN2, DDX21, DDX39A, DNAJC25, DPYSL2, DSTN, DUSP2, EBP, ECH1, EEF1B2, EEF1D, EIF1, EIF2S2, EIF3B, EIF3E, EIF3F, EIF4H, ELOC, EMP3, ENO1, F13A1, FAM120A, FBP1, FCER1A, FCER1G,
FCGR1A, FCGR3B, FCGRT, FCN1, FGL2, FGR, FHL1, FKBP8, FLII, FLNA, FOS, FTH1, FTL, FUCA1, FUS, G0S2, G6PD, GAPDH, GARS1, GLUL, GNA15, GNAS, GNLY, GPSM3, GPX1,
GPX4, GRN, GSTO1, GUK1, GYPC, GZMH, H1-10, H2AC18, H2AZ1, H3P6, HADHB, HAGH, HBG2, HBZ, HCK, HEXB, HINT1, HK1, HK3, HLA-A, HLA-DPA1, HLA-DRA, HLA-E, HMGN1, HMGN2,
HMOX1, HNRNPA1, HNRNPM, HSD17B10, ID2B, IER2, IER3, IFI27, IFI30, IFI44, IFITM1, IFNGR1, IFNGR2, IGHA2, IGHG4, IGKC, IGLV1-44, IL10RA, IL10RB, IL1B, IL1R2, IL2RB, IL32, IMPDH1, INPP5D,
IRAK1, IRF1, IRF7, IRF9, ISCU, ISG15, ITGAM, ITGAX, ITGB2, ITGB7, JUND, KHDRBS1, KLF6, KLRD1, LAGE3, LAMP1, LAPTM5, LDHB, LGALS1, LGALS3, LGALS9, LILRA2, LOC100130308, LOC100132540, LOC100133665,
LPIN2, LRPAP1, LST1, LTB, LTBR, LTF, LY6E, MAL, MAP2K3, MAP4K1, MAPKAPK3, MARCKS, MARF1, MDH1, MIF-AS1, MMP9, MOB1A, MPP1, MSN, MT1H, MT2A, MVP, MX1, MXI1, MYD88,
MYH9, MYL9, MYO1F, NACA, NAP1L4, NAPA, NCF1, NCF2, NCKAP1L, NCOA1, NDRG1, NDUFA9, NDUFV2, NEDD8, NFE2, NFIL3, NFKB1, NFKBIA, NINJ1, NKG7, NME3, NMI, NOMO2, NPIPB3, ODC1,
PABPC1, PARK7, PCBP2, PDHB, PDLIM1, PFKP, PGAM1, PHC2, PI4KA, PIM1, PIM2, PKM, PLAUR, PLCB2, PLEC, PMPCA, POLR2E, POLR2G, PPIA, PPP1R11, PPP2R5A, PPT1, PRDX1, PRKAR2B, PRKCD,
PSAP, PSMA3, PSMA5, PSMB1, PSMB10, PSMB3, PSMB4, PSMB8, PSMB9, PSMC1, PSMD6, PSMD9, PSME1, PSME2, PTDSS1, PTGS2, PTMA, PTP4A2, PTPN12, PTTG1IP, PUM2, RAC1, RALBP1, RASSF2, RFTN1,
RGS2, RHOA, RHOG, RNASE2, RNF10, RNH1, RNPEP, RPL17, RPL18A, RPL21P46, RPL23AP82, RPL24, RPL27A, RPL35A, RPL36A, RPL36AL, RPL7, RPN2, RPS19, RPS27, RPS27A, RPS27AP16, RPS3, RPS3A, RPS7,
RUBCN, RUNX3, S100A10, S100A11, S100A12, S100A4, S100A9, S100P, SECTM1, SELL, SEPTIN2, SEPTIN5, SERPINB1, SERPINB6, SF3B2, SLC25A3, SLC25A5, SLC2A3, SLC3A2, SLC75A1, SNRPC, SOD1, SORL1, SQSTM1, SRP72,
SRP9P1, SRSF5, SRSF9, STAT1, STAT5A, SURF1, TAF10, TAF15, TCEA1, TCIRG1, TGFBI, TIMP2, TKT, TLE5, TMEM11, TMSB10, TNFAIP2, TNFAIP3, TNFRSF1A, TNFRSF1B, TNFSF10, TNIP1, TPT1, TRADD, TSC2,
TSPO, TTLL3, TUBA1A, TXN, TYK2, UBA1, UBA52, UBE2D3, UBE2L3, UCP2, UFD1, UQCRFS1, USP10, VASP, VCAN, VCL, XBP1, XRCC5, XRCC6, YBX1, YBX3, YWHAB, YWHAH, YWHAQ, YWHAZ,
ZFP36, ZYX

Down-regulated or lower (173):
AMD1, ANP32A, SPARC, RPLP0, GDI2, RPS6, IKZF1, PRF1, NPM1, RER1, HSP90AB1, TMED2, RPL14, TMSB4X, TRA, ATP5MC2, RNF4, RPS25, ANXA6, RACK1, SLA, RPS21, CXCL5, LOC100133662, RPL31,
RPL38, VEZF1, CD74, OAZ1, CD48, STIP1, SLC25A6, MAPRE1, RPS11, CORO1A, RPS14, RPS8, RPL19, AQP3, COPA, CD247, RPS15A, SNX17, DDX3X, RPS6KA3, IMPDH2, RPL18, LEPROT, RPS5, APEX1,
PFDN5, RPS29, KCNAB2, RPL29P11, CTSG, RPS23, HSPD1, PLD3, ACAP1, RPLP1, CD27, RPL4, PGRMC1, EIF1AX, GP9, UGCG, RPS2, ATP6V0B, TRAV20, RPS10, SATB1, RPL32, PPIB, NUCLEOLIN, FYB1,
NELL2, GRK6, CD79B, PAPOLA, HYOU1, MYLK, RPS28, USP11, HSPH1, GRB2, RPL10A, RPA1, PPBP, RPL39, DEFA3, G3BP1, EIF4B, TRAJ17, RPL35, CYFIP2, STX16, CYBA, TPTEP1, SSR1, LSP1,
TUFM, ZFP36L2, GLG1, RPL34, ATF2, MATR3, CCNI, RPL28, RPL23, PIK3IP1, LCP1, ETS1, IGHG1, ZNF33B, EEF1A1, RPLP2, IL7R, JAK1, SPOCK2, FKBP4, RPL11, PRKCSH, CCND2, CCT4, TCP1,
PFN1, MYOM2, FBL, IL6R, PBXIP1, ABLIM1, DAXX, TAGLN2, RPS9, LYZ, HLA-DPB1, ARHGEF2, M6PR, RPL3, FKBP5, IRF8, RPS16, DAD1, TSC22D3, EIF4A2, EEF1G, LGALS2, AEBP1, GANAB, CCR7,
RPS18, CD37, MLH3, RPL12, HMGB1, AIP, PRKACB, CYTH1, EIF3CL, PRRC2A, CD7, RPSA, RPL13A, RPL27, DDOST, RPL37A, SRSF3, RPS17, ARHGAP25, ACTB, PTGES3, SERINC3, TXNIP

Set: Pulmonary Hypertension C0020542 human GSE703 sample 241
Study: GSE703
